# MAP2K2

Organism: Homo sapiens
Source: Harmonizome dataset LINCS L1000 CMAP CRISPR Knockout Consensus Signatures
Set type: gene perturbation
Association: gene-gene associations by differential expression of gene A following perturbation of gene B
Measurement: gene expression by L1000 assay

mitogen-activated protein kinase kinase 2. The protein encoded by this gene is a dual specificity protein kinase that belongs to the MAP kinase kinase family. This kinase is known to play a critical role in mitogen growth factor signal transduction. It phosphorylates and thus activates MAPK1/ERK2 and MAPK2/ERK3. The activation of this kinase itself is dependent on the Ser/Thr phosphorylation by MAP kinase kinase kinases. Mutations in this gene cause cardiofaciocutaneous syndrome (CFC syndrome), a disease characterized by heart defects, mental retardation, and distinctive facial features similar to those found in Noonan syndrome. The inhibition or degradation of this kinase is also found to be involved in the pathogenesis of Yersinia and anthrax. A pseudogene, which is located on chromosome 7, has been identified for this gene. [provided by RefSeq, Jul 2008] (NCBI Entrez Gene Database, 5605)

Increased expression (249):
LCN2, CXCL12, DCN, HSPA1A, THBS2, KRT19, SFRP4, AEBP1, COL14A1, MFAP5, TFPI2, EIF5A, PLXNC1, PLAAT3, SPINK1, TPSAB1, CSTA, COMP, S100P, ASPN, AMIGO2, CILP, GREM1, QPCT, ADIRF,
CHAC1, THBS1, SNAI2, GAS1, GAS6, CYBA, SCNN1A, NID2, G0S2, CRISP3, TM4SF1, KLK10, CTSD, PDGFRL, STK10, FABP4, GULP1, JCHAIN, LAMP5, CRISPLD2, LSM5, SERPINB2, PTK2B, FABP5, GPX3,
CEL, ADH1B, BICC1, ECM1, COL10A1, TSPAN13, KLK11, LXN, PDZK1IP1, SCGB2A1, RECK, ARHGAP29, NPY1R, DHRS2, KRT8, IPO13, NPIPB3, TGFA, REG1A, PERP, INHBA, VCAN, COL16A1, RAP1GAP2, RARRES2,
TCN1, GADD45A, HSPA6, CD36, C7, SERPINA5, CLTB, EPCAM, DACT1, SPON2, SERPINE2, ABCC5, TACSTD2, CXCL14, CRYAB, AGR2, ASS1, IL1R1, SLC30A1, TAX1BP3, HTRA1, PHLDA1, CHST15, CLEC3B, GPX2,
PLK2, ELF3, PTGIS, ESR1, CRABP2, GATA6, EPS8L1, HTR2B, BGN, AHR, SCG5, LYZ, SRPX, ECM2, CAPN1, PRSS3, LRRC15, IFI27, MGLL, AKAP12, SCGB1D2, MYRF, GUSBP3, CYP1B1, FST,
NT5E, CFD, DEFB1, CDKN1A, GCNT3, CEACAM5, UPP1, SGK1, LGALS3BP, SLC38A2, ADAM9, CASP2, RPS27L, TRAPPC6A, KLK5, AMOTL2, CCNA2, PRKAR2B, GDF15, OGN, ISYNA1, SSBP2, GNG11, PRKCI, SDC1,
CCNG2, CTSA, IGF1, ATP8B1, SLPI, PDGFRA, XYLT1, ZFPM2, NPTX2, KLK8, PSCA, LSP1, ABCA8, LAMA2, TSPAN8, RNF128, MXRA5, TUFT1, TESC, TAGLN, ATP2A3, DYNLL1, VAV3, TTC39A, CD55,
SGCE, GPR137B, CCN2, THBS4, SPINT1, LGALS4, SERINC5, HOXC6, TOB1, ELK3, ANXA4, SVEP1, TM4SF4, AZGP1, CCL19, RRS1, LSR, GPNMB, ELOC, TFF3, TFF1, CEACAM6, LMCD1, PLS3, LAMB1,
ARMCX1, TM7SF2, RASAL1, AGTR1, CALB1, THY1, PSMD2, MDK, PLN, H2BC5, ADIPOQ, MZB1, ATP6V0B, DPP4, AKR1C1, OSBPL8, ITIH5, FGFR1, IFI6, PTS, ZBTB20, SULT1C2, CDKN1C, POLR2D, AOC1,
MSLN, ZNF706, PDE10A, DNAJB4, NOTCH1, ANXA9, CPE, RHOD, PLEKHM1, C3, SST, TMT1A, DPYSL2, GDPD3, IGFBP5, CFI, VNN1, CLIC5, MMP7, FBLN1, JUP, MT1X, ADRA2A, TSPAN15

Decreased expression (249):
SRC, MMP12, CHI3L2, GLUL, AQP4, SIRT3, PDE4B, GPM6A, SLC22A4, ZNF395, NES, CHN1, ENO2, TAL1, SLC16A1, PTPRZ1, CSRP3, PRKCA, MYBPC1, ACP6, GNAS, KIF20A, FABP7, KCNN4, MACF1,
LTF, PGAP3, NUCKS1, DIO2, GDI2, SLC5A6, GFAP, LAMP3, CHKB, ADORA2B, RAD23B, SDC2, DYNC1I1, RPN2, COL1A2, LRIG1, SCGB1A1, TPX2, GNA13, NTRK2, XPO7, GANAB, GRB7, CD59, MXI1,
SOX11, SLC6A8, SCRG1, PRMT1, LAPTM5, RHOA, SET, MKNK1, OLFM1, MTARC2, DRC9, RDX, AUTS2, PRPF19, NIPSNAP1, ALDH5A1, TREM1, LRRN3, MLEC, CYFIP1, CTNNA1, B3GNT1, GPR37, NDRG3, DIRAS3,
SRSF1, ANP32A, ANOS1, MAP2K6, GLO1, CSGALNACT1, CCL4, IL2RB, KCNJ2, ACACA, GPM6B, ECI2, SLC2A5, TUBB2B, KIFAP3, AQP3, TUBB2A, EIF2AK2, NUDT21, CCL18, CAPZB, TNC, IARS2, MTMR4, ETNPPL,
SELENOP, COL4A5, A2M, MAPK1, FABP1, HEY1, STOM, TNFSF10, ATP6V0E2, LMO3, KLF9, LRP4, CDC42, S100A7, PTCH1, HSP90AA1, SYNM, NNT, CYBRD1, TOMM20, SEPTIN9, TAF9B, SEMA4C, PAICS, POSTN,
UFC1, HACD3, GARS1, MEX3D, EXOC5, CA11, WIF1, GRIA2, HCP5, RBMX, CD99, DAZAP2, SLC26A3, PFKP, CNN3, PRAME, SERPINB8, CD2, CBX1, PLEKHA1, EIF4G1, DLGAP5, CRKL, PGAM1, TARBP1,
FUS, PSMD3, VWA8, CS, IFITM1, BBOF1, DHTKD1, ABITRAM, SLC26A2, TRAF1, ENSA, NCAN, TSC22D1, MED22, GSAP, IARS1, CHRM3, PPIG, SULT1E1, LMAN1, CLCN3, ENPP2, BNIP3, ELAVL1, PMP2,
BAALC, ODAM, EPAS1, FAR2, ABCG2, CCL14, HMBOX1, ELP1, RALGDS, NEFH, HSPA8, SLC1A3, PIP5K1B, NKX3-1, PLCG1, ERGIC3, COPA, CNTNAP2, IGSF3, GTF2I, CAPN7, PADI2, CTNNA2, CEP70, RXRA,
GGH, IMPDH2, PRKCB, NDUFS2, CCKBR, PSRC1, PLP2, CARMIL1, MCM6, FAM107A, RAB13, SMARCA4, WFDC1, PIP, CKAP4, CCT4, TYRP1, SERBP1, YME1L1, DCTN4, LMNB1, GBP2, S100A3, ESD, USP18,
ADGRE1, CXCL13, ALDH6A1, ARFIP2, SYNGR3, OXTR, KCTD20, VSNL1, AP2B1, CX3CL1, PDE8B, SRP72, NRN1, SI, CCT5, ARG2, SMARCD2, RRAGA, GIMAP5, CTSZ, PLAGL2, HNMT, DLST, CRELD2

Link: https://ncbi.nlm.nih.gov/gene/5605
